Organism: Homo sapiens
Source: Enrichr library LINCS L1000 Chem Pert
Set type: genes differentially expressed after treatment with a drug or compound
Resource: https://clue.io/

Up-regulated or higher (7):
ECPAS, ITIH4, KAT2B, CDH3, PTPRC, KIAA0319L, CUL9

Down-regulated or lower (19):
HESX1, MFNG, CPNE6, SESN1, BCLAF1, IGHM, AURKA, ARMH3, ASB4, BABAM2, BEND5, MTMR7, HSPH1, GYG2, ZNF586, B4GALT1, ARHGAP25, NALF2, GAR1

Gene set: CPC003 VCAP 6H-bufalin-10.0
